MGS844 Murine age2wk cardiomyocyte Tfr1 KO v WT GSE68745
Mus musculus, Enrichr library SysMyo Muscle Gene Sets

Study: GSE68745
Set type: genes differentially expressed in disease samples or models against controls
Resource: http://sys-myo.rhcloud.com/

Down-regulated or lower (162):
2310040G07Rik, 5730409E04Rik, Abca4, Adcy5, Adprhl1, Ank1, Ankrd9, Apobec2, Aqp4, Arhgap20, Armh4, As3mt, Asb11, Asb15, Asb2, Asb5, Atp1a2, Bmper, Cabcoco1, Cacna1c, Cacnb2, Camk1, Casd1, Cbr1, Ccdc69,
Cd1d1, Cdip1, Cdkl5, Cers4, Chd6, Clcn3, Clec3b, Cmbl, Cmya5, Cst3, Ctf1, Dbh, Dhdh, Dhrs7c, Dpt, Dpyd, Echdc1, Echdc3, Eef1akmt1, Efhd1, Efnb3, Egflam, Emilin2, Fasn, Fblim1,
Fbxw7, Fgf16, Fhl2, Fig4, Fitm1, Frem2, Fyco1, G0s2, Gm11716, Gmpr, Gpr22, Grb14, Gstm5, Hamp, Hhatl, Hjv, Ift81, Igfbpl1, Igsf1, Iigp1, Itgb1bp2, Kcnb1, Kcnd2, Kcne1, Kcnj3,
Kcnj5, Khdrbs3, Klhdc1, Klhdc8b, Klhl23, Krt222, L3hypdh, Lrtm1, Lum, Maob, Mapk10, Mapkapk3, Mgmt, Mlf1, Mmp15, Mov10l1, Ndnf, Nol3, Nqo1, Nsmce1, Ntn4, Nudt11, Nudt3, Osgepl1, Pcbd1,
Pcp4l1, Pcsk6, Pdp2, Pi15, Pink1, Pirt, Pla2g5, Pm20d1, Pnck, Ppil1, Ppip5k2, Ppp2r3a, Ppt1, Ptpro, Pyroxd2, Qng1, Ramp1, Rbfox1, Rpl3l, Rps4l, Rps6ka5, Rtn4r, Ryr2, Sardh, Sfxn4,
Sgcg, Sh3bgr, Sh3glb2, Shld1, Slc37a1, Slc47a1, Sln, Smim5, Smoc2, Sox4, Spryd7, Srpk3, St6galnac6, Strip2, Tcaim, Tceal1, Tecrl, Tfpi, Thrsp, Tmem141, Tmem163, Tmem35a, Tmem50b, Tmod1, Tmod4,
Tnxb, Trmt5, Ttc12, Ttll1, Ube2n, Unc45b, Wbp1, Yipf7, Zbtb20, Zfp46, Zfp712, Zfpm2
